Altretamine_SNU-1
Homo sapiens, Harmonizome dataset Tahoe Therapeutics Tahoe 100M Perturbation Atlas

Altretamine perturbation in SNU-1 cell line (Tahoe Therapeutics)

Set type: drug perturbation
Association: gene-drug perturbation associations by differential expression of gene following drug perturbation
Measurement: gene expression by RNA-seq

Increased expression (100):
ZFAND3, ADAM10, FLNB, ITGB1, CRIM1, NBAS, EXT1, CAMTA1, ANK2, GOLGA4, RBM39, ZNF292, CCNL1, PICALM, ECT2, PPP2R2A, PTBP2, NCKAP1, TBL1XR1, EIF4A2, PDGFC, PRELID2, NUP58, GSK3B, CD47,
ADAM9, EML4, ANKRD11, NAMPT, TXNRD1, GARS1, RTN4, ELOVL5, VMP1, PARD3, OGT, PLEKHB2, AKAP9, LPP, KMT2C, JMJD1C, TFG, ZNF608, KMT2E, COG5, HIVEP2, UBR5, TMEM65, ZFC3H1, SMYD3,
BIRC6, DSCAM, HDAC9, KDM4C, TBC1D5, SBF2, KDM3A, EEF2, MON2, GLS2, ZEB1, SAMD4A, CASC3, PUM2, YEATS2, COPA, VPS13B, USP24, ANKRD36, QKI, RBPJ, CDC73, PLXNA1, KDM6A, DYRK1A,
NCEH1, BTAF1, EIF4B, IBTK, TMEM39A, PGK1, PYGB, CNOT1, RHBDD1, RUSC2, TTC3, EEF1A1, RNF145, ATOSA, GBE1, BRWD1, MTMR3, HELZ, INPP4B, FOXJ3, ENOX1, RPL3, MBNL2, RB1CC1, ZCCHC7

Decreased expression (100):
PTMA, GAPDH, RPS6, TPT1, RPS8, RPL35A, RPLP1, BMP10, RPL34, RPL31, RPLP0, HSP90AA1, RPL12, ACTG1, RPL9, RPS23, RPLP2, RPL11, S100A6, RPS13, RBMS3, RPS19, RPL19, RPL26, HSPB1,
RPL23, CPED1, RPL37A, RPL36, RPS21, CCND1, S100A9, NUCKS1, CALM2, RPS27A, VCL, NAP1L1, S100A4, B3GALT1, RPS25, KPNB1, PFN1, FOXP1, HSPD1, ARL4C, RPS14, RPS24, RPS3, RPL8, RPS12,
RPL32, LOC102724023, TOP2A, MKI67, RPL27A, RPS11, AHNAK, CENPF, SMC4, RPS5, PABPC1, FTL, MYL12B, DIAPH3, RPS29, RACK1, TMSB10, CALM1, RPL7A, PRDX2, DLG1, RPL37, ENO1, ARL6IP1, RPL30,
RPS17, RPS16, RPS27, PKM, GNAS, MT2A, RPL7, YWHAB, TPI1, EIF1, S100A10, RPL18, RPL5, TNFRSF11B, RPL28, TPX2, TUBB4B, RPL36A, ZMYND8, RPS4X, RPL10A, EBNA1BP2, TPM4, RPL13A, SLC25A5
